Organism: Homo sapiens
Source: CM4AI KOLF21J CRISPRi Gene Perturbation Atlas, Harmonizome

Up-regulated genes (217):
TTLL2, ZNF467, SPMAP2, DIO3, SHH, AIRE, GPR61, CFAP97D1, RNF224, TEX19, TBC1D10C, NPIPA9, LZTS1, STMN4, GLUD2, GPR50, KCNF1, MAGED4, R3HDML, COLEC10, NCF1, PLA2G4D, NCKAP5, RPL23, ASB11,
TRIM31, SMIM43, DENND11, KCNK18, EDRF1, PWP2, C8orf89, ACTR3C, GRK1, GRAP2, GPX5, TMEM150B, ZNF705A, AMER2, HEPACAM, CCNO, MED12, CASP7, CIB4, NLRP1, LGI1, RPS4X, VWF, DBX2, HTR6,
GBP4, FAAP20, CRX, KLHDC7B, VSX2, SPATA31G1, PPEF2, EVC2, LIPC, PLA2G4E, MAGEA12, POLRMT, PCDHGB3, RALGPS1, KBTBD4, RD3, ITGBL1, USP26, TPH1, APOC2, RPL36, KLHL1, HEPN1, GUCY2D, ALB,
ALDH3B2, RIOK3, ACTB, KIF2B, FAM163A, S100G, VN1R2, CASQ2, EID2, DLGAP3, PTP4A1, NKAPL, PGR, CFAP206, TMEM225, DDX21, GGT5, CYP4F12, PAGE2B, IRF4, MS4A6E, ZNF256, DEFB109B, GPR82, RELL1,
TLX3, RASL10B, DIPK2A, KCNA5, SFTPB, UTS2R, GATA5, MAP1LC3A, PSORS1C1, SERTAD1, SARAF, GNG13, CPLX1, CST7, CCT6A, HDC, MBOAT7, BHLHA9, HRG, CXorf58, TMEM276, ZC2HC1C, ISL1, CYP26B1, TSPAN32,
SPMAP1, THSD8, CRYGC, PGAM4, TOMT, IL22RA1, NME5, EPCIP, WIZ, FBXL22, PPP1R14C, NRROS, CEP295NL, SERPINB8, MT1A, SPINT3, MYO9A, RFX6, LGALS4, CFAP97D2, CUX2, RSRC1, GAL3ST2, WDR4, TGM3,
NLRP9, SPRR2G, SERINC2, TAF9, ITIH2, ZNF728, ZNF473, MBL2, NR2F1, SULT1C3, PGRMC2, PLA2G1B, HIGD2B, CHCHD1, MRGPRE, PSMA1, PCP2, GNG8, A3GALT2, TSPAN8, FAM177A1, ZNF687, FBXW4, OOSP3, TOMM20L,
SERF1A, POU2AF1, TYROBP, PDSS1, FKBP1C, CLDN14, VSIG8, ACKR5, HDHD2, CCDC152, TM4SF1, OPTC, FCN1, SLC22A16, AP2A2, HBZ, DMBT1, TBX22, HHLA2, MYEOV, MPEG1, ACTG2, LMOD3, GDF5, SEMA4G,
SLC22A6, CCDC187, KRABD2, CD3D, SLC9A3, FOXC1, EPPIN, DERPC, CD300E, EMCN, MB, CD8A, SLX4IP, RMND5A, CHRNA1, SLC26A4, PSD2

Silenced gene: AGRN
